Organism: Homo sapiens
Source: Enrichr library LINCS L1000 Chem Pert
Set type: genes differentially expressed after treatment with a drug or compound
Resource: https://clue.io/

Up-regulated or higher (117):
- A2M (alpha-2-macroglobulin)
- ADIRF (adipogenesis regulatory factor)
- AKR1C3 (aldo-keto reductase family 1 member C3)
- ANGPTL2 (angiopoietin like 2)
- ANK2 (ankyrin 2)
- ANK3 (ankyrin 3)
- AREG (amphiregulin)
- ASPN (asporin)
- ASS1 (argininosuccinate synthase 1)
- BBX (BBX high mobility group box domain containing)
- BCL11A (BCL11 transcription factor A)
- BCL6 (BCL6 transcription repressor)
- BPHL (biphenyl hydrolase like)
- BTG2 (BTG anti-proliferation factor 2)
- CCNG1 (cyclin G1)
- CCNG2 (cyclin G2)
- CDC25B (cell division cycle 25B)
- CDK19 (cyclin dependent kinase 19)
- CEACAM1 (CEA cell adhesion molecule 1)
- CEACAM5 (CEA cell adhesion molecule 5)
- CEACAM6 (CEA cell adhesion molecule 6)
- CFB (complement factor B)
- CFI (complement factor I)
- CHI3L1 (chitinase 3 like 1)
- CPVL (carboxypeptidase vitellogenic like)
- CRABP1 (cellular retinoic acid binding protein 1)
- CSF1R (colony stimulating factor 1 receptor)
- CST1 (cystatin SN)
- DENND1B (DENN domain containing 1B)
- DPP4 (dipeptidyl peptidase 4)
- DPT (dermatopontin)
- DUSP4 (dual specificity phosphatase 4)
- EGR3 (early growth response 3)
- ETV1 (ETS variant transcription factor 1)
- F13A1 (coagulation factor XIII A chain)
- FABP4 (fatty acid binding protein 4)
- FABP6 (fatty acid binding protein 6)
- FAM13A (family with sequence similarity 13 member A)
- FGFR2 (fibroblast growth factor receptor 2)
- FZD5 (frizzled class receptor 5)
- GATA3 (GATA binding protein 3)
- GDF15 (growth differentiation factor 15)
- GPC4 (glypican 4)
- GPNMB (glycoprotein nmb)
- GRB7 (growth factor receptor bound protein 7)
- GULP1 (GULP PTB domain containing engulfment adaptor 1)
- GUSBP3 (GUSB pseudogene 3)
- HGF (hepatocyte growth factor)
- HMGN4 (high mobility group nucleosomal binding domain 4)
- HMOX1 (heme oxygenase 1)
- HOXD1 (homeobox D1)
- HPGD (15-hydroxyprostaglandin dehydrogenase)
- IL7 (interleukin 7)
- ITM2B (integral membrane protein 2B)
- ITM2C (integral membrane protein 2C)
- KCNJ15 (potassium inwardly rectifying channel subfamily J member 15)
- KIZ (kizuna centrosomal protein)
- KRAS (KRas proto-oncogene, GTPase)
- KRT20 (keratin 20)
- LAMP2 (lysosome associated membrane protein 2)
- LGR4 (leucine rich repeat containing G protein-coupled receptor 4)
- LMO3 (LIM domain only 3)
- LPAR6 (lysophosphatidic acid receptor 6)
- LXN (latexin)
- MAF (MAF bZIP transcription factor)
- MAFB (MAF bZIP transcription factor B)
- MAN1A1 (mannosidase alpha class 1A member 1)
- MS4A4A (membrane spanning 4-domains A4A)
- MTMR11 (myotubularin related protein 11)
- MTSS1 (MTSS I-BAR domain containing 1)
- MXI1 (MAX interactor 1, dimerization protein)
- MYO6 (myosin VI)
- NCALD (neurocalcin delta)
- NDRG1 (N-myc downstream regulated 1)
- NPTX2 (neuronal pentraxin 2)
- NPY1R (neuropeptide Y receptor Y1)
- NRN1 (neuritin 1)
- PAM (peptidylglycine alpha-amidating monooxygenase)
- PCLO (piccolo presynaptic cytomatrix protein)
- PGAP1 (post-GPI attachment to proteins inositol deacylase 1)
- PLBD1 (phospholipase B domain containing 1)
- PLCB1 (phospholipase C beta 1)
- PLEKHA5 (pleckstrin homology domain containing A5)
- PLS1 (plastin 1)
- PPL (periplakin)
- PROM1 (prominin 1)
- QPCT (glutaminyl-peptide cyclotransferase)
- RAP2A (RAP2A, member of RAS oncogene family)
- RNF128 (ring finger protein 128)
- RPL31 (ribosomal protein L31)
- RRAGD (Ras related GTP binding D)
- SCGB1D2 (secretoglobin family 1D member 2)
- SELENOP (selenoprotein P)
- SEMA6A (semaphorin 6A)
- SERPINF1 (serpin family F member 1)
- SFXN3 (sideroflexin 3)
- SH3BGRL (SH3 domain binding glutamate rich protein like)
- SH3BP5 (SH3 domain binding protein 5)
- SLC26A2 (solute carrier family 26 member 2)
- SLC5A3 (solute carrier family 5 member 3)
- SLC7A8 (solute carrier family 7 member 8)
- SPINK1 (serine peptidase inhibitor Kazal type 1)
- SPINT1 (serine peptidase inhibitor, Kunitz type 1)
- SPON2 (spondin 2)
- TFPI (tissue factor pathway inhibitor)
- TGFBR3 (transforming growth factor beta receptor 3)
- TNFSF10 (TNF superfamily member 10)
- TOX3 (TOX high mobility group box family member 3)
- TRIM2 (tripartite motif containing 2)
- TSPAN12 (tetraspanin 12)
- VAT1 (vesicle amine transport 1)
- VAV3 (vav guanine nucleotide exchange factor 3)
- VCAN (versican)
- YPEL5 (yippee like 5)
- ZNF277 (zinc finger protein 277)
- ZNF292 (zinc finger protein 292)
- ZNF91 (zinc finger protein 91)

Down-regulated or lower (65):
- YWHAE (tyrosine 3-monooxygenase/tryptophan 5-monooxygenase activation protein epsilon)
- SLPI (secretory leukocyte peptidase inhibitor)
- CTPS1 (CTP synthase 1)
- RAD51 (RAD51 recombinase)
- PSMC3IP (PSMC3 interacting protein)
- KRT17 (keratin 17)
- CCNA2 (cyclin A2)
- TAGLN2 (transgelin 2)
- IFRD2 (interferon related developmental regulator 2)
- SRSF1 (serine and arginine rich splicing factor 1)
- TAGLN (transgelin)
- GALE (UDP-galactose-4-epimerase)
- MCAM (melanoma cell adhesion molecule)
- MCM5 (minichromosome maintenance complex component 5)
- KLC1 (kinesin light chain 1)
- PRDX1 (peroxiredoxin 1)
- TPM1 (tropomyosin 1)
- TNFRSF12A (TNF receptor superfamily member 12A)
- STAT1 (signal transducer and activator of transcription 1)
- CENPU (centromere protein U)
- PCNA (proliferating cell nuclear antigen)
- GINS2 (GINS complex subunit 2)
- INHBA (inhibin subunit beta A)
- ALCAM (activated leukocyte cell adhesion molecule)
- SLC16A3 (solute carrier family 16 member 3)
- COL5A1 (collagen type V alpha 1 chain)
- SMURF2 (SMAD specific E3 ubiquitin protein ligase 2)
- CAVIN1 (caveolae associated protein 1)
- PAICS (phosphoribosylaminoimidazole carboxylase and phosphoribosylaminoimidazolesuccinocarboxamide synthase)
- KRT14 (keratin 14)
- CDC42 (cell division cycle 42)
- RFC2 (replication factor C subunit 2)
- CCND1 (cyclin D1)
- TK1 (thymidine kinase 1)
- TYMS (thymidylate synthetase)
- NUP85 (nucleoporin 85)
- IGKC (immunoglobulin kappa constant)
- PRPF4 (pre-mRNA splicing tri-snRNP complex factor PRPF4)
- CDC6 (cell division cycle 6)
- MACF1 (microtubule actin crosslinking factor 1)
- DTL (denticleless E3 ubiquitin protein ligase adapter)
- CDC25A (cell division cycle 25A)
- MCM10 (minichromosome maintenance 10 replication initiation factor)
- EIF5A (eukaryotic translation initiation factor 5A)
- GBP1 (guanylate binding protein 1)
- KRT5 (keratin 5)
- TPM2 (tropomyosin 2)
- STMN1 (stathmin 1)
- MCM2 (minichromosome maintenance complex component 2)
- RRM2 (ribonucleotide reductase regulatory subunit M2)
- PLOD2 (procollagen-lysine,2-oxoglutarate 5-dioxygenase 2)
- PLAC8 (placenta associated 8)
- SERPINE1 (serpin family E member 1)
- CSE1L (chromosome segregation 1 like)
- MYCBP (MYC binding protein)
- HAT1 (histone acetyltransferase 1)
- IGKV1-5 (immunoglobulin kappa variable 1-5)
- PRSS23 (serine protease 23)
- TUBA4A (tubulin alpha 4a)
- OXTR (oxytocin receptor)
- DDX3Y (DEAD-box helicase 3 Y-linked)
- MRPS7 (mitochondrial ribosomal protein S7)
- PEX11A (peroxisomal biogenesis factor 11 alpha)
- ATP1B1 (ATPase Na+/K+ transporting subunit beta 1)
- POLE2 (DNA polymerase epsilon 2, accessory subunit)

Set: LJP006 HS578T 24H-dasatinib-1.11
